# Mitochondrion-specific Gene Module M4 From Mouse Brain PMID20616000

Organism: Homo sapiens
Source: Enrichr library HDSigDB Human 2021
Set type: gene signatures collected for Huntington's disease research
Resource: https://www.hdinhd.org/

Genes (221):
ACYP1, AFF4, ANAPC11, ANAPC13, ANXA2, ANXA2P2, ATOX1, ATP5F1D, ATP5F1E, ATP5F1EP2, ATP5MF, ATP5MJ, ATP5PF, ATP5PO, AURKAIP1, AVPI1, BANF1, BLOC1S1, BOLA2, BOLA2B, BUD31, C1QBP, CCDC12, CDC26, CDK2AP2,
CHTOP, CIAO2B, CISD1, CLPP, COA3, COMMD2, COPS9, COX14, COX7A2, COX7A2L, COX7A2P2, CRIP1, CSTB, CUEDC2, CYSTM1, DBI, DDHD2, DDT, DDTL, DNAJC15, DPCD, DPM3, DYNLL1, ECI2, EDF1,
EIF3K, ELOB, ELOF1, ENDOG, ETNK1, FBXL15, FDX1, FMC1, FMC1-LUC7L2, FXN, FXYD1, GLMP, GNG3, GRHPR, GRIA2, GUK1, HCFC1R1, HIGD2A, HIGD2B, HINT2, HOMER1, HRAS, ID3, ISCA2, KRTCAP2,
LAMTOR2, LAMTOR4, LGALS1, LSM3, LSM4, LXN, MDK, MEA1, MED28, MEG3, MGST3, MICOS10, MICOS13, MIEN1, MRPL14, MRPL28, MRPL4, MRPL41, MRPL52, MRPL53, MRPL54, MRPL57, MRPL58, MRPS11, MRPS15,
MRPS16, MRPS17, MRPS21, MRPS24, MRPS28, MYL12A, MYL12B, NAA38, NCBP2AS2, NDUFA1, NDUFA11, NDUFA13, NDUFA3, NDUFA5, NDUFA7, NDUFA8, NDUFB10, NDUFB11, NDUFB2, NDUFB6, NDUFB7, NDUFB8, NDUFC1, NDUFS3, NDUFV3,
NEDD8, NHP2, NME3, NOP10, NORAD, NPC2, NUDT16L1, PARK7, PCBD2, PDPN, PEG3, PHPT1, POLR2F, POLR2G, POLR2J, POLR2J2, POLR2J3, PPA1, PPDPF, PQBP1, PRDX1, PRDX2, PRKAR1A, PSMA7, PSMB10,
PSMB3, RAB33A, RAMP1, REX1BD, RNASEH2C, ROMO1, RPL28, RPL34, RPL37A, RPL37AP8, RPLP0, RPLP0P6, RPLP1, RPP21, RPS27L, RPS3, S100A1, S100A11, S100A13, S100A6, SDHB, SDHD, SEC61B, SELENOK, SEM1,
SERF2, SF3B5, SMDT1, SMIM29, SNRNP25, SNRPD2, SNRPG, SNRPGP15, SPARCL1, SPART, SS18L2, SSNA1, STMP1, STOML2, SURF1, TAF10, TAGLN3, TALDO1, TIMM10, TIMM10B, TIMM13, TIMM8B, TMEM208, TMEM223, TMSB10,
TOMM5, TRAPPC1, TRAPPC2L, TXN, UBL3, UBL5, UFC1, UQCC2, UQCC3, UQCR10, UQCR11, UQCRH, UQCRHL, UQCRQ, USE1, VAMP8, VEGFD, VPS28, YIF1A, ZNF32, ZNHIT1

Study: PMID:20616000
